# XPO4

Organism: Homo sapiens
Source: CM4AI KOLF21J CRISPRi Gene Perturbation Atlas, Harmonizome

Up-regulated genes (255):
XIAP, C2CD4B, TUBA4B, ZNF396, NAPSA, NOD2, FES, EXOC1, KIAA1755, LGALS2, ARHGEF1, ST3GAL5, ALS2, ABCC3, RNF43, ETNPPL, TNFRSF1B, ANAPC10, BTN3A2, SPEGNB, SFT2D1, HTATIP2, MYOM2, MSX2, SLC37A3,
PROK1, SPATA25, MIP, DAPL1, TAS2R46, ZNF560, HTR6, LHX2, SLC12A1, LHX6, ALYREF, KLK11, GNA14, MS4A4E, ISG15, CYP8B1, GJB1, CCL17, PENK, ZZEF1, SFTPB, NUP210, TMPRSS4, ZNF222, DDX39B,
PRDM10, SBSN, COL15A1, CACNG2, CDC42SE2, HSD17B13, HRH4, HAL, LOC107986837, PNPLA1, MINDY4B, GPR20, PRH2, PF4V1, KRT72, BMERB1, CIMAP1D, PDCD1, HAPLN2, TMC2, TGFBRAP1, LDHC, DHRS7C, FAM209A, PGAM2,
PRMT6, SPATA3, ARSH, GUCY2D, SEZ6L, CETP, MUC5B, KCND1, S100G, ANKRD55, HNF1B, C9orf152, VPREB3, RANBP9, ABHD12, GPR150, APOBEC4, WDR93, CCNB3, SIM2, ABCC9, IRAK1BP1, PLA1A, SH3TC1, CFAP97D1,
SPATA9, RGS16, HTR3E, MAJIN, NHERF4, COBLL1, TEX29, C7orf57, FAM81B, PTGDR2, ARPC2, SNTB2, ABCF3, P2RX1, CTRB1, LMAN2L, ZNF621, TLK2, CDH15, PNMA6F, P2RY2, FGFBP1, LORICRIN, SSX2IP, ZNF707,
VXN, PCDHA2, WDR97, FKBP6, ADAM2, CLNS1A, NTF4, IFITM10, CRH, TTBK1, CHAD, C22orf42, CCIN, CKMT1B, PRSS38, PLIN1, TIMM23, EOLA1, TESPA1, OR51B5, STING1, FMO3, ACOX3, KLF16, SELPLG,
MYOC, LIPC, CLDN22, OR2L2, QRFP, TNFRSF6B, LMOD3, MYPN, TGFA, RBP4, NPFF, DMRTC1, GIMAP4, HCST, ADA2, GOLM2, AK6, MAPK11, VCX, EFCAB12, SNRNP40, CNTFR, CCDC92, NEIL2, HELB,
C20orf202, BTLA, TMPRSS13, GP1BB, ERF, CDH5, LYL1, ALLC, SRGAP1, SSMEM1, IMPACT, MYBPHL, RAB5B, AKAP14, RP2, LRRC43, MSR1, PLEKHG7, KHDC3L, LAMB3, PCDH8, ENTHD1, HMGB4, UVSSA, TMEM31,
TMPRSS11A, ZNF287, SPDEF, COPS2, GRIN3A, LHCGR, AQP4, TOPAZ1, KCNJ8, GPR132, DPPA3, ANKRD53, PRMT5, RAD51AP2, C3orf22, SUPT5H, MS4A12, JPT1, TEX19, DHX34, TMEM106C, TGM4, GRIN3B, CPO, PRSS54,
PRDX4, KRTAP5-11, PRRT1, ELN, SIDT1, TNFSF15, PVALEF, GCNT3, PRMT9, COX7A1, PMIS2, SIRPD, CFAP47, DUSP13B, DOCK7, GIP, SYCP2, BEST2, ZMYND12, DNAJA1, PATE2, CDH17, PNLIPRP1, AMDHD1, MGAM2,
METTL21C, ZC3H11D, PIGW, OR6F1, CORT
